Arbutin_Hs 766T
Homo sapiens, Harmonizome dataset Tahoe Therapeutics Tahoe 100M Perturbation Atlas

Arbutin perturbation in Hs 766T cell line (Tahoe Therapeutics)

Set type: drug perturbation
Association: gene-drug perturbation associations by differential expression of gene following drug perturbation
Measurement: gene expression by RNA-seq

Increased expression (100):
- FLNB (filamin B)
- PLEC (plectin)
- MYH9 (myosin heavy chain 9)
- RPL3 (ribosomal protein L3)
- FLNA (filamin A)
- AHNAK (AHNAK nucleoprotein)
- MTSS1 (MTSS I-BAR domain containing 1)
- LDHA (lactate dehydrogenase A)
- MSN (moesin)
- CEMIP (cell migration inducing hyaluronidase 1)
- APLP2 (amyloid beta precursor like protein 2)
- BLCAP (BLCAP apoptosis inducing factor)
- PALM2AKAP2 (PALM2 and AKAP2 fusion)
- SMAD3 (SMAD family member 3)
- MCL1 (MCL1 apoptosis regulator, BCL2 family member)
- PODXL (podocalyxin like)
- TRIO (trio Rho guanine nucleotide exchange factor)
- MPRIP (myosin phosphatase Rho interacting protein)
- MYOF (myoferlin)
- NCOR2 (nuclear receptor corepressor 2)
- CPNE1 (copine 1)
- DOCK5 (dedicator of cytokinesis 5)
- MACF1 (microtubule actin crosslinking factor 1)
- ST3GAL6 (ST3 beta-galactoside alpha-2,3-sialyltransferase 6)
- ADAMTS16 (ADAM metallopeptidase with thrombospondin type 1 motif 16)
- APP (amyloid beta precursor protein)
- SULF1 (sulfatase 1)
- HIVEP3 (HIVEP zinc finger 3)
- AMOTL1 (angiomotin like 1)
- MEGF6 (multiple EGF like domains 6)
- EHBP1L1 (EH domain binding protein 1 like 1)
- KCNMA1 (potassium calcium-activated channel subfamily M alpha 1)
- PRELID2 (PRELI domain containing 2)
- PDLIM5 (PDZ and LIM domain 5)
- BCL2L1 (BCL2 like 1)
- SLC5A3 (solute carrier family 5 member 3)
- RAI14 (retinoic acid induced 14)
- TGM2 (transglutaminase 2)
- NRIP1 (nuclear receptor interacting protein 1)
- HDLBP (high density lipoprotein binding protein)
- SLC6A6 (solute carrier family 6 member 6)
- TPM3 (tropomyosin 3)
- CEP250 (centrosomal protein 250)
- FOXO1 (forkhead box O1)
- BCAR3 (BCAR3 adaptor protein, NSP family member)
- SLC35F3 (solute carrier family 35 member F3)
- ETS1 (ETS proto-oncogene 1, transcription factor)
- LMO7 (LIM domain 7)
- CDH11 (cadherin 11)
- CANX (calnexin)
- DSCAM (DS cell adhesion molecule)
- PRSS23 (serine protease 23)
- AHNAK2 (AHNAK nucleoprotein 2)
- ACTN1 (actinin alpha 1)
- MYO10 (myosin X)
- PSD3 (pleckstrin and Sec7 domain containing 3)
- ARHGAP23 (Rho GTPase activating protein 23)
- ANXA11 (annexin A11)
- DDX17 (DEAD-box helicase 17)
- KCNK1 (potassium two pore domain channel subfamily K member 1)
- ASAP2 (ArfGAP with SH3 domain, ankyrin repeat and PH domain 2)
- LAMC2 (laminin subunit gamma 2)
- OSMR (oncostatin M receptor)
- DPYSL2 (dihydropyrimidinase like 2)
- NEK7 (NIMA related kinase 7)
- THSD4 (thrombospondin type 1 domain containing 4)
- DIDO1 (death inducer-obliterator 1)
- AOPEP (aminopeptidase O (putative))
- PPP1R15A (protein phosphatase 1 regulatory subunit 15A)
- SLCO4A1 (solute carrier organic anion transporter family member 4A1)
- CUL4B (cullin 4B)
- IL1RAPL1 (interleukin 1 receptor accessory protein like 1)
- ZMIZ1 (zinc finger MIZ-type containing 1)
- EIF4H (eukaryotic translation initiation factor 4H)
- KIAA1217 (KIAA1217)
- PARP4 (poly(ADP-ribose) polymerase family member 4)
- CAPRIN2 (caprin family member 2)
- TBC1D22A (TBC1 domain family member 22A)
- RIN2 (Ras and Rab interactor 2)
- ASPH (aspartate beta-hydroxylase)
- SEPTIN9 (septin 9)
- EEF2 (eukaryotic translation elongation factor 2)
- SULF2 (sulfatase 2)
- NAV2 (neuron navigator 2)
- RPL18A (ribosomal protein L18a)
- HSPA8 (heat shock protein family A (Hsp70) member 8)
- DCBLD2 (discoidin, CUB and LCCL domain containing 2)
- RBM39 (RNA binding motif protein 39)
- MICAL2 (microtubule associated monooxygenase, calponin and LIM domain containing 2)
- ANO1 (anoctamin 1)
- KLF7 (KLF transcription factor 7)
- NTSR1 (neurotensin receptor 1)
- TNIP1 (TNFAIP3 interacting protein 1)
- SDHA (succinate dehydrogenase complex flavoprotein subunit A)
- EXOC4 (exocyst complex component 4)
- ITGA6 (integrin subunit alpha 6)
- BMAL2 (basic helix-loop-helix ARNT like 2)
- DOK5 (docking protein 5)
- HSD17B2 (hydroxysteroid 17-beta dehydrogenase 2)
- ITGA3 (integrin subunit alpha 3)

Decreased expression (100):
GAPDH, TMSB10, B2M, MT2A, S100A10, RPS6, PTMA, TPT1, NDRG1, RPLP2, RPS21, RPS8, PPDPF, IGF2, RPS13, POTEF, TIMP3, IFITM3, RPLP1, FTL, CAV1, HSP90B1, NUCKS1, S100A6, ERC2,
RPS19, STC1, SH3BGRL3, ARL6IP1, S100A9, IFITM1, RPS24, YWHAB, MT1X, S100A11, RPS25, WASF2, RPL12, VDAC1, ANXA1, HLA-B, RPL35A, DSTN, RPS23, IFIT2, RPL34, RPS3, RPL31, MARCKS, RPLP0,
CD55, PFN1, S100A2, LGALS1, FSCN1, IRF2BP2, RACK1, SCD, CYB5R3, RPL37A, LOC112694756, RPS14, RPL32, PSMA7, TXNIP, SEPTIN7, TOP2A, RPL36, RPS29, KTN1, RPL36A, RPL7A, ARID4B, PDIA3, RPS12,
RPS27, RPL28, NPEPPS, GOLGA4, LMNA, RPL23, FNDC3A, IFI6, RPL35, ISG15, KMT2E, RPL27A, RIOK3, RPS16, CNRIP1, CLU, ZC3HAV1, IFIT3, PABPC1, RBPJ, HSP90AA1, PKM, RPL8, CCNI, UBE2B
